mestranol-3346
Homo sapiens, Harmonizome dataset CMAP Signatures of Differentially Expressed Genes for Small Molecules

Set type: small molecule perturbation
Association: gene-small molecule associations by differential expression of gene following small molecule perturbation
Measurement: gene expression by microarray

Increased expression (98):
PLAUR, TMOD1, IL6R, ALDH3B2, TBL1Y, SRCAP, BIRC3, RNF125, HMOX1, CEMIP, ERCC2, FKRP, CYBB, GLDC, TUBA3C, EPHB2, TAF6L, HDLBP, HIPK2, STAB2, MAFF, AHNAK2, STC1, ADAMTS13, MZF1,
ARHGEF2, PODNL1, BCL2L10, NPTXR, COL3A1, NR2F1, NOTCH4, CALB1, BTF3P11, ZNF76, CDK6, EGR3, CTSZ, MAPT, TREX1, LRP4, GM2A, RUSC2, SLC1A4, KLF13, KIDINS220, NF2, RPS6KA2, NBR2, CERS4,
SDS, STYK1, MBNL2, SH2D2A, TGM2, MARK2, SEC14L2, KANSL3, LDLRAD4, TAFAZZIN, ATF3, NAB2, EPYC, GAB1, MLXIP, PTPN11, MX1, ZC3H7B, ITPR2, SLC24A3, LAMP1, BDKRB2, CRYAA, SORT1, FSCN3,
CLCA1, NCOR2, CTNS, JUN, RNF19A, ITPR1, PHLDA1, SPTBN5, PMS2P3, ARPIN, ACTC1, PVR, SH2D3A, CNNM1, CXCR4, MED16, DEF6, MYH6, GLS, ABCC8, FCMR, STARD8, ICA1

Decreased expression (98):
- ACADS (acyl-CoA dehydrogenase short chain)
- ACTN4 (actinin alpha 4)
- ADAP2 (ArfGAP with dual PH domains 2)
- AGO1 (argonaute RISC component 1)
- ALDH1A3 (aldehyde dehydrogenase 1 family member A3)
- APLP1 (amyloid beta precursor like protein 1)
- ARFGAP1 (ARF GTPase activating protein 1)
- B3GNT4 (UDP-GlcNAc:betaGal beta-1,3-N-acetylglucosaminyltransferase 4)
- C3 (complement C3)
- CACNA1H (calcium voltage-gated channel subunit alpha1 H)
- CAMK1 (calcium/calmodulin dependent protein kinase I)
- CCDC25 (coiled-coil domain containing 25)
- CCDC69 (coiled-coil domain containing 69)
- CD83 (CD83 molecule)
- CDK18 (cyclin dependent kinase 18)
- CEP131 (centrosomal protein 131)
- CERK (ceramide kinase)
- CFD (complement factor D)
- CLIP4 (CAP-Gly domain containing linker protein family member 4)
- CRY2 (cryptochrome circadian regulator 2)
- CTRL (chymotrypsin like)
- CUL9 (cullin 9)
- CYP1A1 (cytochrome P450 family 1 subfamily A member 1)
- CYP4B1 (cytochrome P450 family 4 subfamily B member 1)
- DFFB (DNA fragmentation factor subunit beta)
- DGAT1 (diacylglycerol O-acyltransferase 1)
- DIXDC1 (DIX domain containing 1)
- DNAJC28 (DnaJ heat shock protein family (Hsp40) member C28)
- DRC8 (dynein regulatory complex subunit 8)
- ECH1 (enoyl-CoA hydratase 1)
- EFNA1 (ephrin A1)
- ERCC3 (ERCC excision repair 3, TFIIH core complex helicase subunit)
- EXOC6B (exocyst complex component 6B)
- FAM184A (family with sequence similarity 184 member A)
- FAM186A (family with sequence similarity 186 member A)
- FBXO46 (F-box protein 46)
- GNG3 (G protein subunit gamma 3)
- GNG4 (G protein subunit gamma 4)
- GPATCH2L (G-patch domain containing 2 like)
- HDAC7 (histone deacetylase 7)
- HOXC5 (homeobox C5)
- HPN (hepsin)
- IL1RAPL2 (interleukin 1 receptor accessory protein like 2)
- JMJD4 (jumonji domain containing 4)
- KCTD7 (potassium channel tetramerization domain containing 7)
- KIAA0319L (KIAA0319 like)
- LRRC37A3 (leucine rich repeat containing 37 member A3)
- LZTS3 (leucine zipper tumor suppressor family member 3)
- MAFG (MAF bZIP transcription factor G)
- MTCH2 (mitochondrial carrier 2)
- MTMR6 (myotubularin related protein 6)
- MVP (major vault protein)
- MXD3 (MAX dimerization protein 3)
- MYOZ3 (myozenin 3)
- NCALD (neurocalcin delta)
- NPFFR1 (neuropeptide FF receptor 1)
- PGBD5 (piggyBac transposable element derived 5)
- PHC1 (polyhomeotic homolog 1)
- PLA2G3 (phospholipase A2 group III)
- POTEKP (POTE ankyrin domain family member K, pseudogene)
- PPDPF (pancreatic progenitor cell differentiation and proliferation factor)
- PRELID3A (PRELI domain containing 3A)
- PRODH (proline dehydrogenase 1)
- RELB (RELB proto-oncogene, NF-kB subunit)
- RIN2 (Ras and Rab interactor 2)
- RNF208 (ring finger protein 208)
- S100A9 (S100 calcium binding protein A9)
- SETD1B (SET domain containing 1B, histone lysine methyltransferase)
- SH2D4A (SH2 domain containing 4A)
- SH3GL1 (SH3 domain containing GRB2 like 1, endophilin A2)
- SLC12A8 (solute carrier family 12 member 8)
- SLC17A5 (solute carrier family 17 member 5)
- SLC4A8 (solute carrier family 4 member 8)
- SLC67A1 (solute carrier family 67 member 1)
- SLC67A1-AS (SLC67A1 antisense RNA)
- SLC8B1 (solute carrier family 8 member B1)
- SLC9A1 (solute carrier family 9 member A1)
- SNRPF (small nuclear ribonucleoprotein polypeptide F)
- SPACA9 (sperm acrosome associated 9)
- SPINK5 (serine peptidase inhibitor Kazal type 5)
- SREBF1 (sterol regulatory element binding transcription factor 1)
- STON1 (stonin 1)
- SUSD6 (sushi domain containing 6)
- TBC1D2 (TBC1 domain family member 2)
- TENT5C (terminal nucleotidyltransferase 5C)
- TGFBRAP1 (transforming growth factor beta receptor associated protein 1)
- THRB (thyroid hormone receptor beta)
- TIMP2 (TIMP metallopeptidase inhibitor 2)
- TNRC6B (trinucleotide repeat containing adaptor 6B)
- TOMM40 (translocase of outer mitochondrial membrane 40)
- TOP6BL (TOP6B like initiator of meiotic double strand breaks)
- TTLL1 (TTL family tubulin polyglutamylase complex subunit L1)
- UBL4A (ubiquitin like 4A)
- XDH (xanthine dehydrogenase)
- ZBTB48 (zinc finger and BTB domain containing 48)
- ZFTA (zinc finger translocation associated)
- ZNF10 (zinc finger protein 10)
- ZNF211 (zinc finger protein 211)
